CPC005 MCF7 6H-paxilline-10.0
Homo sapiens, Enrichr library LINCS L1000 Chem Pert

Set type: genes differentially expressed after treatment with a drug or compound
Resource: https://clue.io/

Up-regulated or higher (31):
- AASS (aminoadipate-semialdehyde synthase)
- ADCY2 (adenylate cyclase 2)
- ADH5 (alcohol dehydrogenase 5 (class III), chi polypeptide)
- AMZ2 (archaelysin family metallopeptidase 2)
- APC2 (APC regulator of Wnt signaling pathway 2)
- APOA1 (apolipoprotein A1)
- BATF (basic leucine zipper ATF-like transcription factor)
- C2CD2L (C2CD2 like)
- CBFA2T2 (CBFA2/RUNX1 partner transcriptional co-repressor 2)
- CDC14B (cell division cycle 14B)
- CDHR1 (cadherin related family member 1)
- CEP135 (centrosomal protein 135)
- CLCN7 (Cl-/H+ antiporter 7)
- CPNE6 (copine 6)
- CR2 (complement C3d receptor 2)
- CYP2E1 (cytochrome P450 family 2 subfamily E member 1)
- DBP (D-box binding PAR bZIP transcription factor)
- DLGAP4 (DLG associated protein 4)
- DSG2 (desmoglein 2)
- DSP (desmoplakin)
- ENPP1 (ectonucleotide pyrophosphatase/phosphodiesterase 1)
- HLA-DRA (major histocompatibility complex, class II, DR alpha)
- HMOX1 (heme oxygenase 1)
- HUS1 (HUS1 checkpoint clamp component)
- JMJD7 (jumonji domain containing 7)
- KAZN (kazrin, periplakin interacting protein)
- MVB12B (multivesicular body subunit 12B)
- NAXD (NAD(P)HX dehydratase)
- NOTCH1 (notch receptor 1)
- PTPRC (protein tyrosine phosphatase receptor type C)
- WASHC3 (WASH complex subunit 3)

Down-regulated or lower (11):
ADA, BLOC1S1, C1orf56, CACNA1I, CAPN10, DEXI, GSDME, HESX1, ST8SIA3, TIPARP, ZNF287
